# CPC013 PC3 24H-c8273-10.0

Organism: Homo sapiens
Source: Enrichr library LINCS L1000 Chem Pert
Set type: genes differentially expressed after treatment with a drug or compound
Resource: https://clue.io/

Up-regulated or higher (49):
ADH5, AKAP9, AKR1C3, APOC4, ARHGEF3, ATP2B3, ATP5F1D, ATXN2L, AVEN, BCLAF1, BTN3A2, C11orf71, CCDC106, CCL18, CCND1, CCR9, CDKN2D, CEP72, CEP85, CHRNA4, COPZ2, CRY2, CTAGE11P, DARS1, DPM2,
DPT, DUSP22, EDEM3, ERG, GMDS, GOSR1, GRM1, GYS1, HBS1L, HLF, INTS3, MIR9-1HG, NOS3, NOSIP, NQO2, NRG1, PIGB, PPP2R3C, RAD51C, SMC1A, STK10, TMEM97, TP53, TSC22D3

Down-regulated or lower (17):
- IL16 (interleukin 16)
- PAICS (phosphoribosylaminoimidazole carboxylase and phosphoribosylaminoimidazolesuccinocarboxamide synthase)
- COA1 (cytochrome c oxidase assembly factor 1)
- CDK10 (cyclin dependent kinase 10)
- ADRA1A (adrenoceptor alpha 1A)
- GABBR1 (gamma-aminobutyric acid type B receptor subunit 1)
- CLINT1 (clathrin interactor 1)
- ZSCAN2 (zinc finger and SCAN domain containing 2)
- PCMT1 (protein-L-isoaspartate (D-aspartate) O-methyltransferase)
- LPGAT1 (lysophosphatidylglycerol acyltransferase 1)
- CR2 (complement C3d receptor 2)
- HAVCR1 (hepatitis A virus cellular receptor 1)
- ADAM5 (ADAM metallopeptidase domain 5 (pseudogene))
- EIF5A (eukaryotic translation initiation factor 5A)
- CPOX (coproporphyrinogen oxidase)
- DTNA (dystrobrevin alpha)
- CRISP3 (cysteine rich secretory protein 3)
